Alexander Disease C0270726 mouse GSE977 sample 87
Mus musculus, Enrichr library Disease Perturbations from GEO

Study: GSE977
Set type: genes differentially expressed in disease samples or models against controls
Resource: http://www.ncbi.nlm.nih.gov/geo/

Up-regulated or higher (286):
A2m, Abca1, Actb, Actg1, AF251705, Ahnak, Akr1a1, Aldh1a1, Angptl2, Anxa3, Anxa5, Apod, Apoe, Arhgdib, Arl6ip1, Arpc2, B2m, BC094435, Btf3, Btg1, C1qa, C1qb, C1qc, C3, C4a,
Capns1, Capzb, Cbfb, Ccl2, Ccn2, Ccnd1, Ccnd3, Cd53, Cd63, Cd74, Cd81, Cd9, Cd99, Cdc42, Cdh2, Cebpd, Chst2, Cnn3, Cog6, Col4a1, Cp, Crmp1, Csf1, Csf1r, Cst3,
Ctnnb1, Ctnnd2, Ctsd, Ctsl, Ctss, Ctsz, Cx3cr1, Cxcl1, Cyb5a, Cyb5r3, Dbi, Ddah2, Ddr1, Dhrs1, Dkk3, Dnaaf10, Dusp1, Dusp6, Eef1a1, Efnb2, Eif1b, Ephx1, Esd, Fabp7, Foxg1,
Foxj1, Fth1, Ftl1-ps2, Fto, Fxyd1, Gaa, Gclc, Gfap, Gltp, Gm10845, Gm11353, GM20341, Gm6570, Gm7367, Gna13, Gnai2, Gng5, Gpx3, Gsk3a, Gstm1, Gstm3, Gstp1, Gtf2f2, Gsr, H1f2,
H2-Aa, H2-D1, H2-K1, H2-K2, H2-Q7, H2-T13, H2bc4, H3f3b, Hba-a2, Hdac2, Hey1, Hint1, Hk1, Hmox1, Hopx, Hspb8, Ifitm3, Igfbp3, Itgb1, Itgb5, Bri3, Jund, Kcnk1, Kcnk2, Klf6,
Kmt2e, Krt36, Lamp1, Laptm4a, Laptm5, Lats2, Lcn2, Lgals1, Lgmn, Lmo4, LOC100504882, Lrp1, Lrrc58, Ly6e, Ly86, Lyz2, Macf1, Man2b1, Marcks, Marcksl1, Mcl1, Mob1a, Mrpl30, Msn, Mt1,
Mt2, Mt3, Mthfs, Nav2, Nek6, Nes, Nfe2l2, Nnat, Npc2, Nrep, Nt5dc2, Nucleolin, Id3, Osmr, Pcid2, Pea15a, Pla2g7, Plat, Plp2, Ccn3, Plxnb2, Plxnd1, Prdx1, Prdx6, Prdx6b,
Prkcd, Ptgr1, Ptma, Ptp4a1, Pxmp2, Qki, Rac1, Rack1, Rarres2, Rasa3, Rbm3, Rhog, Rnaset2a, Rpl10a, Rpl13, Rpl18, Rpl21, Rpl22l1, Rpl23a, Rpl28, Rpl3, Rpl34, Rpl36, Rpl37, Rpl5,
Rpl6, Rpl7, Rpl7a, Rpl8, Rplp0, Rplp1, Rps10, Rps11, Rps15a, Rps16-ps2, Rps17, Rps18-ps6, Rps2, Rps26, Rps27rt, Rps28, Rps3, Rps4x, Rps5, Rps6, Rps7, Rpsa-ps10, Rrp1, Rtn1, S100a11,
S100a6, S100a8, S1pr3, Sat1, Scd2, Selenof, Selplg, Serinc3, Serpina3n, Serpinf1, Serping1, Serpinh1, Sgip1, Sgk1, Spp1, Sh3bgrl, Shroom3, Sirt2, Ski, Slc3a2, Snhg11, Snrpe, Sorbs1, Sox11, Sox2,
Sox4, Sparc, Sqstm1, Surf4, Susd6, Tagln2, Taldo1, Tcf4, Tmem165, Tmem176a, Tmem176b, Tmem43, Tmod3, Tmsb10, Tmsb4x, Tomm7, Tpt1, Tradd, Tsc22d4, Tuba1b, Tuba1c, Tubb3, Txn1, Txnip, Txnrd1,
Tyrobp, Ubc, Ugdh, Ugt1a10, Wdr1, Wsb1, Xist, Ybx1, Zc3h3, Zfp362, Zmynd11

Down-regulated or lower (314):
Slc6a9, Ahcyl1, Dennd5a, Aqp4, Stmn3, Cyc1, Resp18, Ttc3, Atp5po, Ly6a, Sumo3, R3hdm1, Ociad1, Fkbp1b, Pkm, Gria1, Cdc42se2, Ndufb5, Chchd10, Scd1, Cacnb3, Wdr6, Syt1, Kctd12, Ppp3r1,
Calb2, Itm2c, Atp6v0c, Mypop, Ndufs3, Rundc3a, Mef2d, Atp6v1a, Prkacb, Cnbp, Clptm1, Tuba4a, Snx3, Ywhag, Ap1s1, Uba2, Polr2g, Hcn2, Timm13, Jph3, Rabac1, Abhd8, Kcnd2, Ubb, Aldoa,
Smim48, Vtn, Tff1, Marchf6, Ppp1cc, Cntn1, Bsg, Map2k1, Calm1, Ntsr2, Tubb4a, Ptpro, Mfge8, Sdhb, Dmtn, Cltc, Prnp, Itm2b, Maged1, Nsg2, Ap4s1, Ndufab1, Rap1gds1, Vamp2, Atp5mk,
Ndufa2, Eif4a2, Atg12, Asb6, Rad21, Gabarapl1, Aldoc, Inpp5j, Ppp3ca, Ppia, Pdhb, Ramp1, Camk2b, Vbp1, Prdx5, Napb, App, Gdi1, Gabbr1, Rnasek, Glrb, Gpi1, Rasl11b, Ghitm, Cd164,
Gps1, Inpp4a, Adarb1, Rnf227, Nsf, Cstpp1, Gtf2i, Gnai1, Ndufa5, Rtn3, Atp9a, Gnb1, Slc22a17, Pomp, Pdxk, Cox6a1, Eef1a2, Thy1, Acot7, Tubb3-ps1, Ndufb3, Rnf11, Sez6, Nelfa, Fkbp2,
Tmem119, Arxes2, Psmb3, Plekhb2, Tle5, Grin1, Tia1, Arf1, Ndufs1, Fkbp1a, Hbb-b1, Hgs, Gabrg2, Pdcd4, Slc6a1, Atp5f1c, Gapdh, Nrsn1, Rasgrf1, Pfn2, Slc23a2, Ndrg4, Pcp4, Snrp1c-ps2, Ncdn,
Atp6v0b, Cdk9, Kcnma1, Cpe, Gad1, Snrpb, Pum2, Erdr1x, Ptk2b, Sumo1, Sf3b6, Slc25a4, Prepl, Sbds, Calm2, Cplx1, Napa, Ca2, Rab3b, Morf4l2, Mdh2, Akirin2, Scg2, Arf5, Pde1b,
Rps23, Ppp2r2b, Pcdhga10, Atp1a1, Reln, Anp32a, Pabpn1, Wls, Ptprn, Atp6v1b2, Dio2, Hba-a1, Dnm1, Pcsk2, Slc32a1, Ndufa9, Sparcl1, Rcn2, Eml5, Fmo1, Cox7a2, Pdha1, Hip1r, Ndufa13, Apbb1,
Calm3, Igfbp6, Uqcrc1, Gm10221, Ptgds, Cs, S100b, Eif2s3x, Ndufb8, Ywhaz, Cct7, Hprt1, Scg5, Omp, Uqcrq, Hap1, Pclo, Fh1, Adgrb1, Isoc1, Pfdn2, Nkiras1, Snap25, Hbb-b2, Pcp4l1,
Plp1, Ptms, Atp5f1a, Psma2, Eno2, Hsph1, Pfkm, Twist2, Atp6v0d1, Ndufb2, Hsp90aa1, S100a5, Atp5mj, Retreg2, Islr, Gm15772, Psmd1, Atp1b3, Pygm, Tmem9b, Npy, Tspan7, Dync1i1, Inha, GM19558,
Adcy2, Ppp2r1a, Icam5, Csde1, Mapt, Tspan9, Serpini1, Ndufv1, Eps15, Smpd1, Cdc37, Smdt1, Aco2, Atp6v1e1, Epn1, Th, Rab5a, Trh, Dnaja1, Gpd2, Dlg4, Htra1, Elob, Dynll2, Chgb,
Tspyl4, Tmx2, Slc4a3, Tpi1, Ckb, Dipk2a, Pgk1, Ndufs5, Gm3724, Ubl3, Selenot, Cx3cl1, Rnf10, Fmc1, Mef2c, Chmp4b, Skic8, Scn1b, Aamp, Rnf14, Dynll1, Stxbp1, Oxct1, Tsc22d1, Rragd,
Klc1, Zfp322a, Lrba, Cck, Zwint, Cadps, Pcsk1n, Penk, Oaz1-ps, Snap91, Psap, Ywhah, Pgam1, Fdft1
